Organism: Homo sapiens
Source: Enrichr library LINCS L1000 Chem Pert Consensus Sigs
Set type: genes differentially expressed after treatment with a drug or compound
Resource: https://maayanlab.cloud/sigcom-lincs/#/Download

Up-regulated or higher (248):
AASDHPPT, ABCA8, ACAA2, ACAT1, ACE2, ACTA2, ACTC1, ADAMTS1, ADGRF5, ADGRL2, AHR, AHSA1, AKAP12, ALDH1A3, ALDOB, AMOTL2, ANPEP, ARG2, ARHGAP6, ATP8A1, AZGP1, CACYBP, CASP10, CCL21, CCN1,
CCNB2, CCND2, CD22, CD55, CDC20, CDC25B, CDC42, CDC42EP3, CDS1, CFB, CFI, CHIC2, CHORDC1, CLDN4, COCH, COL6A3, COLEC12, COQ8A, CPE, CSRP2, CTNND1, CTPS1, CTSZ, CXCL12, CXCL14,
CYTIP, DCN, DEFA5, DHRS2, DLC1, DMXL1, DNAJB6, DNTT, DPP4, DPYD, DSP, DTL, ECHDC3, EGF, EIF4E, EML1, EMX2, ENG, ENOPH1, ENPP2, EPCAM, EPHA3, ESPL1, ESR1, ETFA,
F13A1, F2RL1, FASTKD5, FBXL5, FBXO34, FHL1, FILIP1L, FMO1, FNBP1L, FSD1, FUT8, GATM, GBA3, GBE1, GDF15, GHR, GINS2, GLOD4, GLS, GNAL, GNAS, GOT2, GRB14, GREB1, GRIA2,
GUCY1A1, GUCY1B1, GYG1, HERC5, HLA-DPA1, HMGB2, HNRNPH2, HOXB2, HSPB8, ID4, IFI30, IFIT1, IFITM3, IGFBP6, IGLL1, IL1R1, ITGAM, KDR, KLK3, LAMA2, LAMA4, LAMB1, LAMP5, LAP3, LAT2,
LCN2, LGALS1, LGR4, LPAR6, LSR, MALT1, MAP7, MAPK1IP1L, MCM2, MDFIC, MEOX2, MINDY3, MME, MTHFD1, MXRA7, MYO6, NEFH, NEFM, NFKB2, NID1, NID2, NPY, NR2F1, NRP1, NUP85,
OTUD3, PCNA, PCP4, PDE2A, PDGFD, PDGFRA, PDZD2, PDZK1IP1, PDZRN3, PENK, PERP, PHYH, PIK3C2B, PITPNC1, PLAT, PLBD1, PLCB1, PLK2, PLS3, PLXNC1, PMP22, PNMA8A, POLE2, POLR2I, PPFIBP1,
PPM1H, PPP2R3A, PRKAR2B, PSD3, PTGIS, PTTG1, RAPGEF5, RBBP8, RCAN2, REG1A, REG1B, REG3A, RELN, RGS4, RGS5, RHOBTB1, RHOBTB3, RRAGD, S100A6, S100A8, SAV1, SC5D, SCG5, SDHD, SFRP1,
SHOX2, SLC12A2, SLC19A2, SLCO4A1, SLIT2, SLPI, SMAGP, SNRPB, SOAT1, SPRY1, SST, STMN1, STON1, STUB1, SUB1, TACSTD2, TARP, TBK1, TEK, TENM3, TEX10, TFF1, TFF3, TFPI, TGFBR3,
TGIF1, THBS1, THSD7A, TIMM9, TM4SF1, TMEM131L, TMEM176A, TMEM176B, TMEM267, TMX4, TOMM34, TOP2A, TRIP13, TSPAN6, TUBB6, TUSC3, TYMS, UFL1, WLS, XBP1, ZDHHC11, ZNF217, ZSCAN9

Down-regulated or lower (246):
RNF187 LTBP3 GPM6A ADAM10 SULT1A1 CHI3L2 FCGBP LRRFIP1 CP RBM34 SHC1 UGDH SERPINB9 ALAS2 CBX6 MICAL2 SPTAN1 SDF2L1 SYBU CDK14 BGN NCOR2 PCDHGC3 PSTPIP1 CA12
POSTN OXA1L KBTBD11 FADS2 ITGA3 LMO4 YIPF6 UBE2G2 NPL VPS28 ANKRD10 RGCC RELB FTH1 PDE4B DDIT4 ETV1 CLNS1A IL6R SAT1 ETHE1 NTRK2 FCGRT ZMAT3 NR0B1
PHLDA2 IL11RA SLC26A2 ST6GAL1 MS4A3 SLC1A1 MNDA TRAM1 MAN2B1 PRKCSH RPS4Y1 PTHLH RND3 TMEM131 CRYZL1 EFCAB14 EPHX1 CD81 TOB1 ITM2C CPSF4 GANAB POP5 DIPK1A PON2
CAV1 RNH1 MRC2 PALLD KCNN4 CXCL9 IKBKE CTSE SLC3A2 CYTH4 SLC26A3 CNTN1 PBXIP1 NOSIP FOSB ATP6V0E2 TMEM100 TMEM9B TARBP1 ARHGEF6 PAEP OLIG2 TMEM59 MARK2 NPDC1
AKR1B10 TNS3 EMP3 ALDH2 PPFIA1 CD151 DNAJA3 FCGR3B ZMYM2 RUBCNL CRK FAM107A HBD BIK AQP4 GRN TRAF3 OLFM1 POLR2G CRELD2 UBXN7 GALNT2 ABLIM1 TNFAIP2 CYP26B1
CCNL2 SOBP NRN1 PIP COL11A1 ADGRE5 MUC5B KLF9 TOMM20 CXCL13 SLC7A5 ZNF428 ZNHIT1 UBQLN2 VOPP1 ADAM28 NPTXR KDM5D AHNAK KIAA0040 RAB29 KLF6 RREB1 KCNN3 FABP4
OFD1 GLUL TTC3 EIF1AY RUNX1 EIF5B SUSD4 TCF7 GRIA1 CLIC3 LHFPL6 DFFB BCHE THBD SCAND1 TMT1A HBB MT1M SLC14A1 PLCE1 ZKSCAN1 AQP8 ACAT2 FERMT1 COL5A1
CALR TXNDC9 E2F2 USP11 CD44 MXI1 DDX3Y BCL11B PLEC HSD17B2 MICALL2 DAPK1 ORM1 PSPC1 CBX7 TMEM160 SREBF1 BAD SERPINA3 ABCG2 SLC24A3 CELF1 IGFBP4 GAS6 PCDHGA3
ENAH COL4A2 CRIP2 ALOX5AP ZYX MTA1 CITED2 HAL MAGED1 ARL14 PADI2 MFGE8 ITGAE MPHOSPH8 VAT1 RUNX3 HP CRIP1 MFAP4 KDELR1 TMEM50B NDUFB7 TFRC ATP10A LBP
TSPAN3 TOR3A CHST1 ACKR3 SLC4A1 PAPSS1 APOL1 FASN SDC3 CA2 TAX1BP1 GIPC1 GSTP1 ID1 EIF2S3 STX1A TPRKB GNAI1 CLC PPOX PGGHG

Gene set: Suramin
